# LJP005 MDAMB231 3H-NVP-BEZ235-0.12

Organism: Homo sapiens
Source: Enrichr library LINCS L1000 Chem Pert
Set type: genes differentially expressed after treatment with a drug or compound
Resource: https://clue.io/

Up-regulated or higher (49):
ADRB2, ANKRD10, ANXA3, ARL4C, CCNG2, CDKN1C, COBL, COLEC12, COTL1, CX3CR1, CXCL14, F13A1, FABP4, FOXO3, GADD45A, GADD45B, HBP1, KLF5, KRT7, LAMC2, MAF, MAGEA12, MAGEA3, MAGEA6, ME1,
MET, MGLL, MTCL1, MYC, PERP, PLLP, PMAIP1, PRKCQ, PROCR, PTPRN2, RBP4, S100P, SCGB1D2, SCGB2A1, SELENOP, SERPINB2, SPOCK1, SRPX, SYNM, TFF3, TFPI, TM4SF1, TPD52L1, TXNIP

Down-regulated or lower (30):
- GREM1 (gremlin 1, DAN family BMP antagonist)
- EPHA3 (EPH receptor A3)
- CD44 (CD44 molecule (IN blood group))
- MARS1 (methionyl-tRNA synthetase 1)
- STC1 (stanniocalcin 1)
- GBP1 (guanylate binding protein 1)
- THAP12 (THAP domain containing 12)
- IGFBP2 (insulin like growth factor binding protein 2)
- CDC25A (cell division cycle 25A)
- PSMD4 (proteasome 26S subunit ubiquitin receptor, non-ATPase 4)
- SPINK1 (serine peptidase inhibitor Kazal type 1)
- DUOX2 (dual oxidase 2)
- MTERF3 (mitochondrial transcription termination factor 3)
- ASS1 (argininosuccinate synthase 1)
- TSPAN13 (tetraspanin 13)
- S100A8 (S100 calcium binding protein A8)
- SPINK2 (serine peptidase inhibitor Kazal type 2)
- MMP12 (matrix metallopeptidase 12)
- CD99 (CD99 molecule (Xg blood group))
- S100A7 (S100 calcium binding protein A7)
- CASP10 (caspase 10)
- LAMP3 (lysosome associated membrane protein 3)
- SST (somatostatin)
- RRS1 (regulator of ribosome synthesis 1)
- STMN2 (stathmin 2)
- ACTA2 (actin alpha 2, smooth muscle)
- PEG10 (paternally expressed 10)
- PTDSS1 (phosphatidylserine synthase 1)
- PI3 (peptidase inhibitor 3)
- SYT1 (synaptotagmin 1)
